MYOCD
Homo sapiens, Harmonizome dataset CM4AI KOLF21J CRISPRi Gene Perturbation Atlas

myocardin. This gene encodes a nuclear protein, which is expressed in heart, aorta, and in smooth muscle cell-containing tissues. It functions as a transcriptional co-activator of serum response factor (SRF) and modulates expression of cardiac and smooth muscle-specific SRF-target genes, and thus may play a crucial role in cardiogenesis and differentiation of the smooth muscle cell lineage. Alternatively spliced transcript variants encoding different isoforms have been found for this gene.[provided by RefSeq, Sep 2009] (NCBI Entrez Gene Database, 93649)

Set type: gene perturbation
Association: gene-gene perturbation associations by differential expression of gene A following perturbation of gene B
Measurement: gene expression by RNA-seq

Increased expression (210):
SIX1, GJB5, SERPINA10, WFDC13, CD300LF, OR14A16, CPA4, RIMBP2, S100A1, CDHR5, BCAS1, SLC12A3, TLR7, SLFN11, CATSPER1, TRPM5, OR2A1, GUCY1A1, CCN5, PRR29, ITGA8, AVP, LGALS14, DAW1, CNGB1,
SLC5A7, BATF, TREM2, ZNF503, SLC6A2, TRPV5, NAPSA, PTGER4, LILRB3, OC90, TMPRSS11A, HORMAD1, OR52H1, NXPH4, FABP1, MFAP5, MYCT1, CEP295NL, MYOM2, PAX6, MYOM3, SLC25A47, OTUD6A, C8orf48, PTGFR,
OR5A1, CELA3B, ADIPOQ, CXCL9, ABCB11, NDRG1, ERLN, TMEM273, TAFA3, CLXN, CCN6, VSIR, GIPC3, PLG, ZNF726, H2BW1, PEAK3, TEX53, DEFB109B, PRRT1B, H4C14, RHEX, TMEM238L, AKAIN1, LHFPL7,
MCHR2, CATSPERH, SPATA31C1, TBX3, AWAT1, GOLGA7B, OR2AT4, TMEM236, CCDC17, PTPRH, SLC22A11, CDK5R2, EXOC3L4, SMLR1, ASB4, GPR37L1, ARMCX5-GPRASP2, CSAG2, SHC4, STARD6, PTH, SLCO1B3, LONRF3, KCNK4, SLITRK6,
MUC17, GH1, CHAT, LAMP5, ISLR, CYP26B1, COL6A5, CCL22, MSLN, TMPRSS12, LRRC15, SAMD5, ITGB2, NUTM2A, TTC9B, CT55, PALMD, EFCAB3, CTAGE4, PHOSPHO1, MAP3K19, CIDEC, CAMK2A, OR13A1, CD5L,
C9orf57, CDH12, SMR3B, CROCC2, NR5A1, RHO, BTBD16, ATOH8, HSD11B1, BMP3, RGS8, JCHAIN, CLEC14A, LIMS3, GPHA2, GAD2, RPEL1, CAPSL, ABI3, ZC2HC1B, TEX38, PRH2, CHST5, SLX1B, TAGAP,
ISX, ADAM29, SIDT1, CLEC18A, BHMT2, SLC38A3, CD33, RUNX3, GPALPP1, ACRBP, FAM120B, CALR3, ANGPTL4, PM20D1, MED17, IDH3B, ADAMTS19, KCNH5, PAFAH2, KCNH4, KCNMB3, VCP, TM7SF2, SDC2, ZFP42,
NELFB, CDON, LYPLA1, AIFM1, DFFA, CEP89, CLBA1, NHLH1, CLU, FBXO34, EHD4, SNTN, GYPE, CCDC38, AFF4, NDRG4, DDX17, ACAN, ZRANB1, ALDH7A1, KHNYN, PIK3R3, SLC26A4, DIP2B, JKAMP,
CHPF2, LRATD1, SEMA6B, ATP13A2, UBE2H, TLL1, CA8, NUFIP1, SYNGR3, MED28

Decreased expression (94):
- JSRP1 (junctional sarcoplasmic reticulum protein 1)
- LOC124906010 (uncharacterized LOC124906010)
- KIF20B (kinesin family member 20B)
- OR4D9 (olfactory receptor family 4 subfamily D member 9)
- GPAT2 (glycerol-3-phosphate acyltransferase 2, mitochondrial)
- KLHL25 (kelch like family member 25)
- TTC36 (tetratricopeptide repeat domain 36)
- FOXA2 (forkhead box A2)
- ZBED6 (zinc finger BED-type containing 6)
- OR56A3 (olfactory receptor family 56 subfamily A member 3)
- BTC (betacellulin)
- SCN2B (sodium voltage-gated channel beta subunit 2)
- PLAAT5 (phospholipase A and acyltransferase 5)
- CCDC198 (coiled-coil domain containing 198)
- PLAAT4 (phospholipase A and acyltransferase 4)
- GBP4 (guanylate binding protein 4)
- FGFBP1 (fibroblast growth factor binding protein 1)
- MGAM (maltase-glucoamylase)
- RPS14 (ribosomal protein S14)
- HLF (HLF transcription factor, PAR bZIP family member)
- PDE6A (phosphodiesterase 6A)
- HPX (hemopexin)
- TRADD (TNFRSF1A associated via death domain)
- CFAP47 (cilia and flagella associated protein 47)
- TEAD2 (TEA domain transcription factor 2)
- IL9R (interleukin 9 receptor)
- PLA1A (phospholipase A1 member A)
- PLA2G12B (phospholipase A2 group XIIB)
- SLC6A12 (solute carrier family 6 member 12)
- NLRP14 (NLR family pyrin domain containing 14)
- METTL25B (methyltransferase like 25B)
- C19orf53 (chromosome 19 open reading frame 53)
- GSTM3 (glutathione S-transferase mu 3)
- UQCC3 (ubiquinol-cytochrome c reductase complex assembly factor 3)
- TRIM58 (tripartite motif containing 58)
- UBXN2B (UBX domain protein 2B)
- RNF114 (ring finger protein 114)
- ANKRD46 (ankyrin repeat domain 46)
- DNMT3B (DNA methyltransferase 3 beta)
- PAQR3 (progestin and adipoQ receptor family member 3)
- FKBP1B (FKBP prolyl isomerase 1B)
- OSBPL7 (oxysterol binding protein like 7)
- ARFIP2 (ARF interacting protein 2)
- PAM (peptidylglycine alpha-amidating monooxygenase)
- AK7 (adenylate kinase 7)
- ELF4 (E74 like ETS transcription factor 4)
- ADRB2 (adrenoceptor beta 2)
- S100B (S100 calcium binding protein B)
- ADH4 (alcohol dehydrogenase 4 (class II), pi polypeptide)
- SLC31A2 (solute carrier family 31 member 2)
- SGCD (sarcoglycan delta)
- RPL10 (ribosomal protein L10)
- ASXL3 (ASXL transcriptional regulator 3)
- CIZ1 (CDKN1A interacting zinc finger protein 1)
- DHX30 (DExH-box helicase 30)
- A1CF (APOBEC1 complementation factor)
- ANKRD7 (ankyrin repeat domain 7)
- PMVK (phosphomevalonate kinase)
- KLK4 (kallikrein related peptidase 4)
- COPG2 (coat protein complex I subunit gamma 2)
- SMOX (spermine oxidase)
- CCDC13 (coiled-coil domain containing 13)
- CIMAP2 (ciliary microtubule associated protein 2)
- FLAD1 (flavin adenine dinucleotide synthetase 1)
- SPG11 (SPG11 vesicle trafficking associated, spatacsin)
- EXOSC4 (exosome component 4)
- NAGA (alpha-N-acetylgalactosaminidase)
- CRLF2 (cytokine receptor like factor 2)
- MOG (myelin oligodendrocyte glycoprotein)
- GDPD4 (glycerophosphodiester phosphodiesterase domain containing 4)
- PSMC3 (proteasome 26S subunit, ATPase 3)
- CHMP3 (charged multivesicular body protein 3)
- PLIN3 (perilipin 3)
- MRPS16 (mitochondrial ribosomal protein S16)
- MEIS2 (Meis homeobox 2)
- ARHGEF17 (Rho guanine nucleotide exchange factor 17)
- ZFYVE16 (zinc finger FYVE-type containing 16)
- ADPRS (ADP-ribosylserine hydrolase)
- KDM2A (lysine demethylase 2A)
- HMOX1 (heme oxygenase 1)
- ELN (elastin)
- FBXL7 (F-box and leucine rich repeat protein 7)
- PROSER3 (proline and serine rich 3)
- HMGCR (3-hydroxy-3-methylglutaryl-CoA reductase)
- RPL26 (ribosomal protein L26)
- CRNKL1 (crooked neck pre-mRNA splicing factor 1)
- KIAA1586 (KIAA1586)
- SPATA24 (spermatogenesis associated 24)
- DYNLT2B (dynein light chain Tctex-type 2B)
- DNAJB14 (DnaJ heat shock protein family (Hsp40) member B14)
- TTC5 (tetratricopeptide repeat domain 5)
- PRSS53 (serine protease 53)
- MFN1 (mitofusin 1)
- MRPL30 (mitochondrial ribosomal protein L30)
